CPC007 A549 6H-mls-0216981-10.0
Homo sapiens, Enrichr library LINCS L1000 Chem Pert

Set type: genes differentially expressed after treatment with a drug or compound
Resource: https://clue.io/

Up-regulated or higher (36):
- COPZ2 (coat protein complex I subunit zeta 2)
- GATA3 (GATA binding protein 3)
- ATG9A (autophagy related 9A)
- CETN3 (centrin 3)
- ANKRA2 (ankyrin repeat family A member 2)
- BMP3 (bone morphogenetic protein 3)
- PTK2B (protein tyrosine kinase 2 beta)
- CACNG4 (calcium voltage-gated channel auxiliary subunit gamma 4)
- CREB3L1 (cAMP responsive element binding protein 3 like 1)
- GLP2R (glucagon like peptide 2 receptor)
- GARRE1 (granule associated Rac and RHOG effector 1)
- DMP1 (dentin matrix acidic phosphoprotein 1)
- CEP57 (centrosomal protein 57)
- BCR (BCR activator of RhoGEF and GTPase)
- ADH5 (alcohol dehydrogenase 5 (class III), chi polypeptide)
- APOE (apolipoprotein E)
- AVIL (advillin)
- CYCS (cytochrome c, somatic)
- FAM131B (family with sequence similarity 131 member B)
- ATP6V0A1 (ATPase H+ transporting V0 subunit a1)
- HDAC6 (histone deacetylase 6)
- RMC1 (regulator of MON1-CCZ1)
- NRF1 (nuclear respiratory factor 1)
- ZXDB (zinc finger X-linked duplicated B)
- GPR22 (G protein-coupled receptor 22)
- DNASE1L2 (deoxyribonuclease 1 like 2)
- NALF2 (NALCN channel auxiliary factor 2)
- CA4 (carbonic anhydrase 4)
- HEMK1 (HemK methyltransferase 1, mitochondrial release factors N(5)-glutamine)
- APOOL (apolipoprotein O like)
- MELK (maternal embryonic leucine zipper kinase)
- ATP2B2 (ATPase plasma membrane Ca2+ transporting 2)
- HSPH1 (heat shock protein family H (Hsp110) member 1)
- DDX19A (DEAD-box helicase 19A)
- DNM2 (dynamin 2)
- CALU (calumenin)

Down-regulated or lower (40):
- HERC6 (HECT and RLD domain containing E3 ubiquitin protein ligase family member 6)
- AQP7 (aquaporin 7)
- CASP10 (caspase 10)
- STK38 (serine/threonine kinase 38)
- MPP3 (MAGUK p55 scaffold protein 3)
- ALG12 (ALG12 alpha-1,6-mannosyltransferase)
- ELK4 (ETS transcription factor ELK4)
- HLA-DRA (major histocompatibility complex, class II, DR alpha)
- APMAP (adipocyte plasma membrane associated protein)
- PPIA (peptidylprolyl isomerase A)
- PPFIBP2 (PPFIB scaffold protein 2)
- ALDH4A1 (aldehyde dehydrogenase 4 family member A1)
- KHDRBS3 (KH RNA binding domain containing, signal transduction associated 3)
- LDAH (lipid droplet associated hydrolase)
- PPP2R5D (protein phosphatase 2 regulatory subunit B'delta)
- PTBP2 (polypyrimidine tract binding protein 2)
- CROCCP3 (CROCC pseudogene 3)
- NR0B1 (nuclear receptor subfamily 0 group B member 1)
- ATP2A3 (ATPase sarcoplasmic/endoplasmic reticulum Ca2+ transporting 3)
- ACSBG1 (acyl-CoA synthetase bubblegum family member 1)
- HTR3A (5-hydroxytryptamine receptor 3A)
- ADCY9 (adenylate cyclase 9)
- KCNJ12 (potassium inwardly rectifying channel subfamily J member 12)
- PRY (PTPN13 like Y-linked)
- RRAGA (Ras related GTP binding A)
- KAT7 (lysine acetyltransferase 7)
- DSP (desmoplakin)
- NPR2 (natriuretic peptide receptor 2)
- DOCK9 (dedicator of cytokinesis 9)
- ARHGAP19 (Rho GTPase activating protein 19)
- L1CAM (L1 cell adhesion molecule)
- IGFALS (insulin like growth factor binding protein acid labile subunit)
- BZW1 (basic leucine zipper and W2 domains 1)
- GRB7 (growth factor receptor bound protein 7)
- FBXO21 (F-box protein 21)
- TMEM230 (transmembrane protein 230)
- COMMD8 (COMM domain containing 8)
- CDV3 (CDV3 homolog)
- PRKAG2 (protein kinase AMP-activated non-catalytic subunit gamma 2)
- POU4F2 (POU class 4 homeobox 2)
